lysergol-6621
Homo sapiens, Harmonizome dataset CMAP Signatures of Differentially Expressed Genes for Small Molecules

Set type: small molecule perturbation
Association: gene-small molecule associations by differential expression of gene following small molecule perturbation
Measurement: gene expression by microarray

Increased expression (99):
GSTT4, FOLH1, IFI44, SYT5, IFIT2, RSAD2, PECAM1, KIF21B, PATZ1, MXRA5, LINC00472, TRPV4, CMAHP, NF1, TNRC6B, CCR9, FLT1, IFIT1, TGFBI, BAAT, SLC11A1, TFF3, HSPB6, HOXD10, POU4F1,
HSPA12A, FBLN1, MX1, RBMS2, STK16, OASL, TPSB2, PML, TNFSF10, SP110, RRAGD, MX2, PRPF18, TLE4, NFKBIB, IFI6, ABAT, DUSP10, MAPRE2, NPY, ROBO4, PSMB9, ADGRE3, SPTB, C8A,
OAS1, AGTR1, SCN5A, KCNS1, STS, CALHM2, IFITM1, MDM2, TCF3, TRIM22, IFI44L, QTMAN, SRC, RUNDC3A, KRT14, SHFL, FOXO4, PIN1P1, FABP2, LAMA2, PLXDC1, EMID1, CACNB1, SCNN1A, GIMAP5,
UCP1, RAB36, JUND, EDN3, IL5RA, ZHX3, XPNPEP1, PSMB1, NCAM1, TGFA, TIMP3, CEACAM7, ESRRG, IDS, FGF5, CD177, SLCO3A1, CEP164, CSF1R, CST4, BLTP1, FLRT1, GSN, RNF122

Decreased expression (98):
- ABHD18 (abhydrolase domain containing 18)
- AFAP1 (actin filament associated protein 1)
- AKIP1 (A-kinase interacting protein 1)
- ALPK1 (alpha kinase 1)
- ANGPTL4 (angiopoietin like 4)
- ANKFY1 (ankyrin repeat and FYVE domain containing 1)
- ARMCX4 (armadillo repeat containing X-linked 4)
- ATP8B1 (ATPase phospholipid transporting 8B1)
- B4GALT2 (beta-1,4-galactosyltransferase 2)
- CALCOCO1 (calcium binding and coiled-coil domain 1)
- CCNJL (cyclin J like)
- CCP110 (centriolar coiled-coil protein 110)
- CDT1 (chromatin licensing and DNA replication factor 1)
- CLDN1 (claudin 1)
- CLDN14 (claudin 14)
- CLDN15 (claudin 15)
- CLSPN (claspin)
- CPLANE1 (ciliogenesis and planar polarity effector complex subunit 1)
- DAPP1 (dual adaptor of phosphotyrosine and 3-phosphoinositides 1)
- DCAF13 (DDB1 and CUL4 associated factor 13)
- DDX54 (DEAD-box helicase 54)
- DDX6 (DEAD-box helicase 6)
- DNAJB2 (DnaJ heat shock protein family (Hsp40) member B2)
- ELP6 (elongator acetyltransferase complex subunit 6)
- EPHA4 (EPH receptor A4)
- ERCC4 (ERCC excision repair 4, endonuclease catalytic subunit)
- ERMAP (erythroblast membrane associated protein (Scianna blood group))
- ERN2 (endoplasmic reticulum to nucleus signaling 2)
- FURIN (furin, paired basic amino acid cleaving enzyme)
- GINS4 (GINS complex subunit 4)
- GTPBP6 (GTP binding protein 6)
- GUSBP3 (GUSB pseudogene 3)
- HDAC7 (histone deacetylase 7)
- HLA-DMA (major histocompatibility complex, class II, DM alpha)
- HLX (H2.0 like homeobox)
- INF2 (inverted formin 2)
- INO80D (INO80 complex subunit D)
- IPPK (inositol-pentakisphosphate 2-kinase)
- ITPKC (inositol-trisphosphate 3-kinase C)
- JUNB (JunB proto-oncogene, AP-1 transcription factor subunit)
- KIAA0319L (KIAA0319 like)
- KLHL36 (kelch like family member 36)
- KRT8P12 (keratin 8 pseudogene 12)
- LAMC3 (laminin subunit gamma 3)
- LRRC37A3 (leucine rich repeat containing 37 member A3)
- LSR (lipolysis stimulated lipoprotein receptor)
- LY96 (lymphocyte antigen 96)
- LYPD3 (LY6/PLAUR domain containing 3)
- MED9 (mediator complex subunit 9)
- MTA2 (metastasis associated 1 family member 2)
- MTERF4 (mitochondrial transcription termination factor 4)
- MTMR6 (myotubularin related protein 6)
- MXRA8 (matrix remodeling associated 8)
- MYLIP (myosin regulatory light chain interacting protein)
- NINL (ninein like)
- NME5 (NME/NM23 family member 5)
- NR2C2 (nuclear receptor subfamily 2 group C member 2)
- NTSR1 (neurotensin receptor 1)
- NUP62CL (nucleoporin 62 C-terminal like)
- NUS1P3 (NUS1 pseudogene 3)
- PAK3 (p21 (RAC1) activated kinase 3)
- PARP16 (poly(ADP-ribose) polymerase family member 16)
- PDE6B (phosphodiesterase 6B)
- PLA2G4A (phospholipase A2 group IVA)
- PLEKHO1 (pleckstrin homology domain containing O1)
- POLL (DNA polymerase lambda)
- POM121 (POM121 transmembrane nucleoporin)
- PPP2R3B (protein phosphatase 2 regulatory subunit B''beta)
- PPT2 (palmitoyl-protein thioesterase 2)
- PRF1 (perforin 1)
- PRICKLE3 (prickle planar cell polarity protein 3)
- PTK6 (protein tyrosine kinase 6)
- RNF125 (ring finger protein 125)
- RUSC2 (RUN and SH3 domain containing 2)
- SEC14L2 (SEC14 like lipid binding 2)
- SERGEF (secretion regulating guanine nucleotide exchange factor)
- SH3GL2 (SH3 domain containing GRB2 like 2, endophilin A1)
- SH3TC2 (SH3 domain and tetratricopeptide repeats 2)
- SLC4A1AP (solute carrier family 4 member 1 adaptor protein)
- SLC5A2 (solute carrier family 5 member 2)
- SMG1 (SMG1 nonsense mediated mRNA decay associated PI3K related kinase)
- SNHG20 (small nucleolar RNA host gene 20)
- STAG3L4 (STAG3 cohesin complex component like 4 (pseudogene))
- SUZ12P1 (SUZ12 pseudogene 1)
- TAOK1 (TAO kinase 1)
- TGFB3 (transforming growth factor beta 3)
- THBS3 (thrombospondin 3)
- TMEM184B (transmembrane protein 184B)
- TOP6BL (TOP6B like initiator of meiotic double strand breaks)
- TRAIP (TRAF interacting protein)
- TRIM16 (tripartite motif containing 16)
- WDR76 (WD repeat domain 76)
- WFDC2 (WAP four-disulfide core domain 2)
- YJU2 (YJU2 splicing factor homolog)
- YPEL1 (yippee like 1)
- ZNF214 (zinc finger protein 214)
- ZNF446 (zinc finger protein 446)
- ZNF652 (zinc finger protein 652)
